Fbp1 Disrupts Results Distinct GSE135616 1
Mus musculus, Enrichr library RNAseq Automatic GEO Signatures Mouse

Study: GSE135616
Set type: genes differentially expressed between conditions of a GEO RNA-seq study

Up-regulated or higher (250):
2010003K11Rik, A4gnt, Aacs, Abcb4, Abhd4, Acaca, Ackr2, Acly, Adora1, AIM1, Aldoa, Aldob, Alpl, Als2, Ank, Anks1, Aoc2, Apoa4, Arl15, Arl4d, Asl, Tat, Atg16l2, Atp1b1, Atp2b2,
Brap, C2cd2l, Cabp2, Carmil1, Cdip1, Celsr1, Cend1, Chchd2l2, Ciapin1, Cidec, Cln8, Cnst, Cntrl, Cog6, Coq10b, Csrp2, Ctcfl, Scp2, Ctsl, Cyp8b1, Cyth1, Dcaf13, Dchs1, Ddhd2, Ddit4,
Derl1, Derl2, Dhx33, Dlst, Dnaaf9, Dusp3, Dync1li1, Egln3, Eif4g3, Elovl5, Elovl6, Enc1, Eno1, Ero1b, Etnk2, Etnppl, Fam124a, Fam13a, Fam222a, Fam53b, Fasn, Fbp2, Fbxl20, Fbxo34, Fh1,
Flnb, Frmd4b, Frmd8, G6pc1, Gadd45g, Gdap2, Gfpt1, Gm10053, Gm11843, Gm15280, GM17661, Gm37240, Gosr1, Got1, Gpd1, Gpd2, Gpi1, Gprin3, Gtf2b, Gtf2e1, Gucy2c, Guk1, Gusb, Gys2, Hapln4,
Hgd, Hmgcs2, Hook3, Idh3a, Igfbp1, Il17rb, Impa2, Insig2, Ip6k1, Iws1, Kbtbd4, Khk, Kif21a, Kpna2, Kynu, Lepr, Lhx6, Lipg, Lman1, Lmtk2, Lrrc28, Lyve1, Map7, Mapkapk2, Mapre3,
Mbd1, Medag, Mfsd2a, mt-Nd5, Mtor, Mttp, Mup21, Mycl, Ndrg3, Necap1, Nedd4, Nedd4l, Niban2, Nr4a2, Nrbf2, Nrg4, Nsmf, Nudt4, Ocstamp, Odad4, Olig1, Optn, Osbpl11, Pck1, Pdhb,
Pfkfb2, Pgd, Pgm3, Pigx, Pja2, Pklr, Plcxd1, Plekha1, Plekhb2, Plin2, Pnpla2, Pnpla7, Ppargc1a, Ppfibp1, Ppp1r3g, Ppp2ca, Pptc7, Prmt2ip, Prune1, Psmd9, Pygl, Rab1a, Rab30, Rabgef1, Rbm14,
Rcan1, Rdh13, Reck, Reps1, Retreg1, Rhou, Rnf103, RP24-560O24.2, Rpia, Rps6ka1, Rrm2, Rtf2, Rwdd2a, Scamp1, Sec23a, Septin11, Slc16a1, Slc17a4, Slc20a1, Slc25a15, Slc25a22, Slc25a32, Slc25a42, Slc25a44, Slc25a47,
Slc2a4, Slc30a10, Slc37a4, Slc39a6, Slx9, Sos1, Spdye4c, Spring1, Sra1, Srd5a1, Srxn1, St6galnac4, Stbd1, Suco, Sulf2, Tars1, Tbc1d31, Tbc1d8, Me1, Tdo2, Tead1, Tkfc, Tmem131, Tmem243, Tmtc2,
Tnfrsf1b, Tom1l2, Tomm20, Tor3a, Tsc22d2, Ttc23, Ttc39c, Tubb2a, Tubgcp6, Txnip, Ubac1, Ube2v2, Ulk1, Unc45a, Uvrag, Vkorc1l1, Vwa3b, Wdr62, Xirp1, Xpot, Zfand4, Zfp146, Zfp281, Zfp622, Zfp746

Down-regulated or lower (250):
Rab20, Poli, Ifi47, Slc2a9, Tmc6, Thtpa, Tgm1, Apol9b, Tbx3, Npc2, Gpr155, Afmid, Tpcn1, Acy1, BC025446, Map2k6, Ar, Nav2, B4galt1, IL1F9, Aire, Zfp275, Pcbp4, Limd2, Chrd,
Apol7a, Gbp6, Cep85, Fzd4, Stat5a, Slc17a3, Bcor, Fam110c, Gck, Efhd2, Bdh2, Tm2d2, Irf2bpl, Rgs3, Frat2, Usp2, Gm37339, Psme1, Dsg2, Tst, Nr0b2, Nrp1, Zbtb45, Avpr1a, Slc25a37,
Psmb10, Acot3, Gm45140, Ppp4r4, Tifa, Ddt, Gstt3, Kifc3, Irf5, Ivd, Arhgef19, Msrb1, Apol9a, Orm3, Rnf186, Hsd17b2, Homer2, Itgal, Kank1, Ocel1, Depdc7, Phyhd1, Ngef, Rcan2, Gbp7,
Nherf1, Inf2, Cxcl12, Tomm40l, Igfals, Phlda1, Tnfrsf14, Pcp4l1, Ido2, Mx2, Slc22a26, Irf9, A530084C06RIK, Rbm47, Slc46a3, Gm10644, Hes1, Rtp4, Hpn, Hes6, Nuak2, Gm8941, Fhad1, Nfkbiz, Rdh5,
Anpep, Ggt6, Dcaf11, Dbt, Nr1i3, A930033H14Rik, Socs2, Stat2, Polr3g, Rnf170-ps, Tet3, Mms19, Zfp937, Acvr2b, Lin7a, Chst13, Foxa2, Sertad2, Mreg, Cnn3, Rxrg, Fgfr3, Per3, Fads6, Wnt5b,
Ttc36, Spry4, Nrbp2, Lratd2, Midn, Nfib, Tk1, Unc79, Cdh2, Hopx, Fahd1, Oga, Slc22a23, Slc43a1, Fer1l6, Mup12, Chic1, Fbp1, Marcksl1-ps4, Bcat2, Onecut1, Nab2, Mcl1, Tgtp1, Apcs,
Bcl3, Gbp2, Nat8f2, Csrp3, S1pr1, Adh7, Irf1, Esrp2, Plekha7, Phldb2, Gm12247, Ogfrl1, Klf13, Echdc3, Slc36a1, Mmab, S1pr5, Tent4a, Cux2, Ttc38, Adhfe1, Gbp11, Igtp, Angptl3, Cyp2a5,
Tmem25, Abcd2, Gas6, Gltpd2, Lzts3, Tmem53, D630039A03Rik, Slc39a2, Atp6v0d2, Nrn1, Esr1, Cldn3, Lmnb1, Clcn2, Slc16a11, Akr1c19, Ly6e, Card10, Selenoo, Atp7b, Slc16a12, Irf7, Cldn5, Prlr, Tle3,
Gm8893, Tapbp, Hacl1, Pid1, Selenow, Hsd3b2, Stap2, 2810459M11Rik, Daam1, Mmp19, Hhex, Amotl2, Pex26, Prkd3, Trim11, H2ac19, Osbpl5, Nlrp6, Ifi27, H3c14, Dynll2, Ildr2, Shmt1, Akr1c20, Wwc1,
Adam11, Gypc, Nod1, Gcsh, Gsta3, Fah, Scnn1a, Ccl9, Lrrc8d, Adh1, Irgm2, Sipa1l2, Osgin1, Tcirg1, Pim1, Mpnd, Iigp1, Xaf1, Nit2, Prodh, Adra1b, Foxq1, Ces1d, Ly6a, Ier2
